Organism: Homo sapiens
Source: Enrichr library RummaGEO DrugPerturbations 2025
Set type: genes differentially expressed after treatment with a drug or compound
Resource: https://rummageo.com/

Up-regulated or higher (449):
A1CF, ACCSL, ACTL9, ACTRT1, ADAM30, ADAMTS20, ADAMTSL1, ADGRG4, AKR1C4, ALDH1A3, ALPP, AMDHD1, ANGPTL5, ANLN, ANXA13, APOA5, ARGLU1, ARHGAP11A, ARHGAP11B, ARHGAP6, ARSG, ASPM, ATAD5, ATAT1, BBOF1,
BCAT1, BECN2, BIRC5, BMPER, BOD1L2, BORA, BPIFB6, BRCA2, BRINP1, BUB1, C17orf58, C1orf74, C1orf94, C2orf78, C5orf34, C9orf43, CA5A, CACNA1G, CACNA1S, CACNG6, CAV3, CBY2, CCDC122, CCDC14, CCDC169,
CCDC18, CCDC39, CCDC63, CCDC73, CCER1, CCIN, CCN6, CCNE2, CCNL1, CCSAP, CCT6B, CCT8L2, CD58, CDCA5, CDKN3, CDRT15L2, CENPE, CENPK, CENPU, CENPW, CEP152, CEP290, CFAP44, CFAP54, CFAP69,
CFAP91, CFHR5, CHST1, CLCA4, CLDN19, CLSPN, COL6A5, CPB2, CPNE1, CPVL, CR2, CREBZF, CSH2, CSHL1, CSPP1, CST9, CWC25, CWC27, CYP11B1, CYP26C1, DBF4, DCAF4L1, DCP2, DDX39A, DEPDC1,
DEPDC1B, DGKE, DNAH7, DOCK11, DPEP3, DRC11L, DSG4, DYRK2, E2F1, E2F8, EBLN1, EBLN2, ECT2, EDDM3B, EEF2KMT, ELFN2, ELL2, ENPP1, ENPP2, EPB41L4B, ERICH6B, ESCO2, EVX2, F13B, FAM111B,
FAM221A, FAM24B, FAM89A, FANCI, FANCL, FBXO15, FCRL5, FKBP11, FOXD4L3, FOXD4L5, FRA10AC1, FSIP2, FUCA2, GALNT17, GAST, GCNT2, GGH, GHRHR, GINS1, GIPR, GJD3, GK5, GLIPR1L1, GORAB, GPHRA,
GPR142, GPR21, GPSM2, GXYLT1, H2BC17, H3C13, HACD4, HAP1, HEXB, HIGD1B, HJURP, HOXA10, HOXA13, HOXB1, HOXC11, HOXC9, HOXD3, HPSE, HSF2BP, HTR3D, IFT20, IFT80, IKBIP, IL15, IL17B,
IL21, IL22RA2, IL31, IL7, IMPA2, IRS4, KBTBD13, KCNT2, KIF11, KIF14, KIF20A, KIF20B, KIF23, KIFC1, KIR2DL4, KLHL40, KLKB1, KLRD1, KPLCE, KPRP, KRT26, KRT28, KRT37, KRT38, KRT6C,
KRT71, KRT72, KRT85, LALBA, LHX5, LRR1, LRRC72, LUC7L3, MAGEA2, MAGEB17, MAGEB6, MAGED4B, MAGOHB, MAT2B, MCTS1, MPO, MPZ, MRGPRX1, MTERF1, MTNR1B, MUC17, MUC2, MUC5AC, MYH1, MYH13,
MYOD1, MYPN, NANP, NCAPG, NDUFAF2, NEIL3, NEK10, NEXN, NKTR, NLRP13, NME8, NOL6, NOX1, NRXN3, NTMT2, NYX, OAS1, ODF2, OMG, OPN1MW3, OR10A2, OR10A4, OR10G8, OR10H4, OR1N1,
OR2AG1, OR2AG2, OR2AT4, OR2H2, OR2M3, OR2T2, OR2T5, OR2Y1, OR4M1, OR4Q3, OR52K2, OR6A2, OR7E24, OR8B3, OR8G1, OR8G5, OR9G9, OR9I1, OR9K2, OSTM1, OTOP2, OTULINL, PADI6, PAPPA2, PARPBP,
PBK, PCDH8, PGC, PGLYRP2, PGLYRP4, PHF20L1, PHLDB3, PHTF2, PIGB, PIGW, PIP4K2A, PIWIL3, PLA2G2F, PLAGL1, PLK4, POLK, POM121L2, POU4F1, POU4F2, PP2D1, PPIP5K2, PPP1R42, PPWD1, PRAMEF11, PRAMEF12,
PRDM13, PRLR, PRODH2, PRR20E, PRR23D2, PRR9, PSD3, PTPRK, PURA, PYDC1, RAB33B, RAB6C, RACGAP1, RAD51D, RAD9B, RAP2B, RAPGEF3, RARB, RBM26, RCN1, REDIC1, RFPL3, RGSL1, RHEBL1, RINT1,
RMDN1, RNF133, RNF148, RPH3A, RPTN, RRM2, RTKN2, S100A7A, SAXO1, SCN10A, SCN4A, SEC23A, SERPINB7, SETSIP, SFTPA2, SGO1, SGO2, SHISAL2A, SKA3, SLC16A6, SLC17A2, SLC22A12, SLC22A8, SLC25A15, SLC2A7,
SLC34A1, SLC38A9, SLC7A10, SLCO1B3, SMIM23, SMYD1, SOCS4, SOST, SOX5, SP100, SPATA17, SPATA31A1, SPATA31A3, SPATA31D1, SPATA31E1, SPC25, SPINK9, SREK1, ST8SIA4, STMN4, SUN5, SUSD4, SYSRN, SYT16, TAF11,
TAF11L10, TAF11L11, TAF11L12, TAF11L7, TAFA2, TAS2R14, TAS2R19, TAS2R20, TAS2R30, TAS2R31, TAS2R43, TAS2R45, TAS2R46, TAS2R50, TBATA, TBC1D8B, TBK1, TCERG1, TDP1, TECTB, TERT, TEX19, TEX35, TFAP2D, TFF2,
TFRC, TINAGL1, TLE7, TMCO5A, TMEM132B, TMEM161B, TMEM210, TNFRSF10B, TOP2A, TOPAZ1, TRIM59, TRIP13, TRMT11, TRNT1, TROAP, TRPC6, TTC14, TTK, TUBA3C, TVP23C-CDRT4, UCN2, UFM1, UGGT2, UMOD, UNC93A,
USP15, VAMP7, VSX1, VWA3B, WASHC4, WIPI1, WSB1, WT1, XIRP2, XRCC2, ZAN, ZBBX, ZC2HC1B, ZMAT4, ZNF197, ZNF207, ZNF215, ZNF367, ZNF679, ZNG1C, ZNG1E, ZP2, ZSCAN30, ZWILCH

Down-regulated or lower (687):
SEL1L3, SPARCL1, RAB11FIP3, GIPC2, BAMBI, DHCR24, LGR6, BMP6, ANXA1, RFX1, CCDC170, PCYT1B, SLTM, HSPB8, GALR1, MT3, ARTN, GRIA4, INPP5E, PDGFC, DUSP8, EGFR, RASSF9, GPR62, SLCO1A2,
KLK11, MAP1S, NELL1, ALK, EFEMP2, LMOD1, SIGIRR, CTRB1, MCF2, BMP5, AMIGO1, ADAM28, CMIP, TMEM184B, NACC1, MACF1, ESR1, RIPK2, PFKFB2, SCGB3A1, P4HA3, SLC1A3, HES5, CPED1, ZBTB4,
ARHGEF11, HSPB3, TMEM221, C1orf226, PPARD, NCAM2, RORB, BCR, GJA1, ZNF521, COL4A6, ATF7, AHCYL2, POMC, APLF, GSTM5, CYP4B1, DPP10, SMTNL2, CNKSR3, EEIG1, MGAT5B, CLDN11, AKR1E2, TRIP6,
PCDH9, TBX19, NPDC1, CPXM2, COL6A6, NKAIN4, ZNF354C, UST, LAMA1, SMOC1, GFAP, SDR16C5, ARHGEF26, STK32C, SORL1, IQGAP2, PRSS36, CNKSR1, EPS8L2, GAS2, LARGE2, BARX2, MTARC2, SSC5D, ITGB4,
LRP2, FBN3, CA4, TRIM45, UGT3A2, DCC, PGM5, RHOU, ID3, LTBP3, ACE, RASSF6, NOTCH2, CHODL, ERBB3, STAU1, SLC10A4, LMF1, MAPRE3, ART3, PEBP4, TGFBR3, CNNM4, MEGF8, HEPH,
PRR12, ACOX2, AGO1, GPC4, NAALADL1, ATP13A4, RNASE12, IL17RD, HEY2, TTLL4, PLA2G4F, PROKR1, GDPD2, PRRT1B, CDK16, GAS1, ACKR3, UGT2A1, CHRDL1, LTBP1, CHGA, DLC1, TMEM47, TUBB4A, SBK1,
ERBB4, GSDMD, CNTNAP2, RBM47, DACT2, CLCNKA, PACS1, ADIRF, SNAI3, FREM2, OPCML, SCAP, S100B, PRKCQ, MAN1A1, DENND2B, SIX3, TMEM8B, CNNM3, KRT19, MINDY1, KLK12, PHLDB2, SVOPL, THBD,
TMOD2, INPP5J, PACS2, KLHL21, PRSS8, AGR3, HRNR, ADGRL2, NDRG2, RGS11, SLC2A12, PDLIM5, ERBB2, MAN2A2, GPER1, PDPN, PARM1, MARCHF4, S100A11, CIDEB, RPS6KA1, FREM1, FAM13A, CD8B, MMP15,
KHDRBS2, SLC38A1, SCARA3, JPH4, ST18, SCN2B, ZNF804A, ATP1B2, MGAT4B, IL5RA, MEGF6, CD9, PLXNB2, CRYAB, SCIN, TGFBR3L, ZFHX2, ZBTB7C, PLEKHH1, AQP4, CXCL13, PAX6, RAB38, FGD6, CELSR2,
TRPM3, NWD1, SPTAN1, PGR, AXIN1, TPBG, SPTBN1, KIAA0040, ULK3, TENT5C, RARRES2, FAM107A, SELL, CABLES1, BMPR1B, SLIT3, RGN, PRSS50, PRSS22, AVPR1B, KLHDC8A, KLHL1, SH3BP4, SLC27A2, METAP1,
CMYA5, CUX1, MDGA1, PTOV1, PMAIP1, NCMAP, MCF2L, KCNB2, TSPAN12, MGST1, SOX9, SELENBP1, F3, SRCAP, NTF4, PRR36, TTYH2, SLC26A5, SEMA6A, NEFL, TMPRSS6, WSCD1, GNA14, MED16, EYA4,
DCHS2, EPB41L3, ITGB6, SVEP1, PIWIL2, ID1, HOGA1, ARHGAP42, PNCK, TNK1, KNCN, RPRM, ANO6, UBL4A, MASP1, KCNK10, ADGRL3, DENND6B, CYFIP2, SCAF1, CPAMD8, HCN1, PLD5, SMARCA4, TENM4,
KCNJ16, MCTP1, WFDC2, PGAP6, ANOS1, GALP, SEMA3D, RBBP8NL, VASN, KCNH2, RAPGEF5, ALOX15, DDAH2, KRABD3, PRDM2, TTLL12, ANTXR1, ANXA2, GBP6, GNG7, SERTM1, CD151, LOXHD1, NFIX, OPLAH,
CEP170B, RYR3, RAB34, SYNE4, PLTP, PAH, AP1B1, SOX2, SEMA7A, BSN, MGLL, ESRP2, KCNIP3, RAB20, FOXO6, SNRNP200, HIVEP3, EPS8L1, FNDC7, CUBN, LIX1, MLLT1, ADARB2, IGF1R, RAB17,
POU2AF3, ARID1A, IGFBP6, NTN4, SAMD5, TMEM94, CLDN9, COL21A1, RHEX, GPC5, BCAR1, ETV4, MISP, TEX261, VAMP8, SYT12, RND1, SULT1A2, MPZL2, TIPE3, NUPR2, ADGRL1, PHLPP1, PKNOX2, CCDC81,
VIPR2, LIMS4, BBOX1, LHFPL1, TANC1, ST6GAL1, BAHCC1, CELSR1, DRD2, TSC2, RABL6, CHST9, ANKFY1, CCDC88C, RASEF, SCAMP2, SEMA3B, FZR1, LTC4S, PLCH1, CHRNE, CFB, AOX1, ALDH4A1, PCP4,
KLC3, PDZD7, PRSS23, TMEM244, FAM181A, FA2H, LIMA1, FOLR2, VANGL2, NTN1, NANOS1, HSPB7, ANKRD35, PWWP2B, TCEA3, CDH15, FZD7, RGS4, HEY1, SLC16A12, AKR1C2, FTH1, PRRC2A, TBX3, PRRC2B,
RESP18, CD40, ID4, GLIS2, AIF1L, TMEM63A, ESPN, GLDN, CRB2, FBXL16, ERLIN1, OLFM3, ATP13A2, SALL2, MFAP5, SACK1F, LGALS3, ASCL1, EGFL6, BHMT, PROP1, WNT5A, NKAIN2, CAMSAP3, ENTPD8,
YAP1, CBX7, GRHL2, CES1, MDFI, CLDN4, TNFRSF25, TRERF1, CCDC74A, NLGN4X, SLC25A43, PDLIM3, SUFU, S100A1, IGSF9B, CNN3, CNTNAP3C, C6orf141, FMOD, ADAMTSL2, NPY2R, MPRIP, PLEKHA7, S100A13, GREB1,
CASKIN2, AREG, ATP8B4, GTF2IRD1, BCAN, SLC39A12, ITIH2, ZNF311, CRABP1, KNDC1, MRAP2, SMPDL3B, UGT2A2, DNMT3A, PLA2G4A, LRIG1, TPD52L1, EFNA1, SEMA3E, SREBF2, PI16, ACSF2, CRIM1, SV2B, TYRO3,
PLCB3, CACNA2D4, PHYHD1, CACNA2D3, BCOR, PRICKLE1, TPH1, NRG3, INTS11, FSCN2, ENTREP1, DSPP, TBC1D9B, HOOK2, C19orf33, NCOR2, SORBS1, CNTN5, SPATS2L, PEA15, GPC6, LRRTM4, KIF1A, IL20RA, ELOVL2,
GFPT2, GALNT9, PCDH11X, DDIT4L, LONRF3, BICDL2, FOXG1, LHX3, MGAT4C, PTPN23, FAT3, GRIK5, FHIP1A, PTPRS, BHLHE22, NPY1R, NHSL1, AKR1C1, SDC4, LIMS3, NRK, SLC8A2, CSRP2, WNK2, PCDH15,
TOX, SCT, BMP7, CCN3, ZNF609, FLRT3, TMEM139, KCNN3, GLRA2, LRFN5, CDH2, BST2, AGPAT2, SERPINF1, MEGF10, RSPO3, PLEKHG5, GFRA3, BTBD2, ATG7, KRT4, PPP1R13L, ISL1, ARHGEF16, S100A14,
GAREM1, ARID3B, SLC16A2, SLC44A4, DOK7, TTYH1, DNASE1L3, SMIM44, AGTR1, VSIG1, SYDE2, SULT1C4, CGB3, KIAA1671, DBH, SBF1, HPN, GFRA1, ALDH1L1, NPR1, CLSTN1, CLIC5, STMN2, ADRA2C, HS3ST1,
IGFBP7, SYK, IGFBP3, OPRK1, SPOCK1, SPON1, OSBPL10, ARL4D, ABCA2, FSTL5, NEO1, TRDN, KLHL17, CCL26, ATAD3C, LGALS1, LEFTY2, PLEK2, ALDH3B1, ZBTB7A, RASAL1, PITX2, GPC1, EPHA5, GBA3,
FSHB, GPC3, PROK1, GSE1, FGFRL1, SARDH, CALML4, NHERF1, MOGAT3, SLC6A8, FAM3B, TMEM98, MAPK15, FNIP2, MYH10, KRT7, FZD9, RERE, MT1X, SCNN1A, SLIT2, FSCN1, C3orf52, FGFR2, PRPH2,
MGARP, EPHX1, ECRG4, IGFBP5, TMEM201, HNMT, SRGAP2, FBN2, MT1E, DLGAP1, LRP5, BNC2, LYPD1, VWA2, NXPH1, SLC7A2, CRACDL, RANBP3L, PRL, COL11A2, GULP1, PDCL2, TNNT1, ISLR, EPB41L4A,
TSPAN1, CPNE5, FABP7, PTPRU, GPM6A, SLC1A4, FST, IRS1, TRRAP, ABCA13, PDZRN4, RORA

Set: GSE264621 1 V 3 SECRETIN HUMAN
Study: GSE264621
